Gene list: HHEX
Species: Homo sapiens
Database: Harmonizome dataset CM4AI KOLF21J CRISPRi Gene Perturbation Atlas
Description: hematopoietically expressed homeobox. This gene encodes a member of the homeobox family of transcription factors, many of which are involved in developmental processes. Expression in specific hematopoietic lineages suggests that this protein may play a role in hematopoietic differentiation. [provided by RefSeq, Jul 2008] (NCBI Entrez Gene Database, 3087)
Set type: gene perturbation
Association: gene-gene perturbation associations by differential expression of gene A following perturbation of gene B
Measurement: gene expression by RNA-seq

Increased expression (237):
CST11, TBX18, PERM1, ZNF560, DSG3, RSPO1, SLC30A4, CCL3L3, NUGGC, GPR21, MYOM2, PNMA5, BTLA, PCDHB1, CD6, TNFRSF13B, CLEC12A, PARP3, SLC5A1, NPAP1, TREM2, ALOX15, SPINK4, TSGA13, MYOM3,
ARSF, ABCG5, FAM9B, BOLA2, KRTAP5-2, ALDH8A1, CCDC87, PODN, TWIST1, GHRH, IRX1, PASD1, HES2, CRYAA, CPLX4, GNAT3, SPP2, C8orf74, C1GALT1C1L, GPR101, HLA-DRB5, ATOH8, GRIN2C, ADH7, SLC39A12,
ICAM2, CFHR3, LOC124905976, RAX2, TRPC7, SPI1, HTRA4, TCERG1L, ABCC12, ADRB3, TMEM40, RTL1, SPATA25, AVPR1A, ZNF726, GBP3, LOC124900192, SPATA31G1, CIMIP2B, TEX53, SMIM31, JAML, CCDC187, KASH5, GK3,
SQOR, HTR3C, CNTN6, SOAT2, NR1I3, CBLN3, C3orf80, DEFB1, PRB4, SPDYE6, FPR3, TBX21, MEP1A, ACR, SIM2, DMBX1, TLR6, BEST3, WNT9B, FRK, TARM1, MS4A13, EXOC3L4, ARMS2, SLC12A3,
GDF10, AWAT1, TAS2R3, MAGEC3, KRT3, FAM163A, CAMK2B, GOLGA6C, SLC6A17, SLC6A13, TAF7L, MAB21L1, CGB7, FOXE3, OR10R2, CTAGE1, CLRN1, SPINK9, FNDC9, FNDC8, SEMG1, NOG, OR56A4, CLDN34, FHL3,
AQP8, WNT7B, GPR119, SLC38A3, PSG3, SH2D1B, CYTH4, CSF1R, LGALS12, TYR, EOMES, GOLGA8R, DAW1, NR5A1, SIGLEC15, KCNN4, DHH, ANKRD20A1, MESP1, ITGB7, PHOX2A, TH, NT5DC4, MORN5, LRRC24,
CMTM2, OR3A1, CHRM1, IFITM10, MSLN, WDFY4, MMP3, PATE2, IL12A, OR56B1, CD82, CPZ, TMEM88, FUT6, GALNT5, LPA, EPO, CHAT, LST1, MYOZ2, FBXO39, SMIM22, NUTM2F, ANAPC7, OPTN,
LMF2, RPAP3, IGSF8, CPOX, HCLS1, CACYBP, ADCY7, TBC1D1, BPTF, DOP1A, SF3B3, RPGR, CDC5L, DOK4, G6PC3, HOOK1, DGCR6L, OPRK1, ADAM2, COX14, CDC42, CGRRF1, COLEC11, SPTBN4, MANSC1,
ALLC, CNPY4, H2AC1, XRCC1, SALL2, SYT10, TMCC2, FGF20, TF, FAM43B, DND1, PTGER1, CFAP299, BHLHA9, POPDC2, EXOSC8, HABP4, CKAP5, PLA2G4A, PLAC8L1, PGM3, TMC8, RAB1B, ST8SIA5, GLUD1,
SOCS1, PACC1, TPR, MEGF10-DT, SETD6, ERCC8, HLTF, TIMP1, CDON, ARHGEF18, PBX4, SRSF4

Decreased expression (96):
SPMIP3 KY ETV2 FAM181B SPAG8 PLIN4 GREM1 CCDC169 C5AR2 ASB18 LRG1 SLC46A3 CFAP206 AJM1 STYXL2 SHC4 STRIT1 FAM153A GJA9 UCN TMIGD2 MZT2A CCNI2 EFCAB12 EMP1
ALDH3B1 SCNN1B PCDHGA2 GCNT7 USF2 TMEM35A PLBD2 GLRX3 BRAT1 RECQL KLF7 MMP19 SNAPC1 PPEF1 MAP1B ZNF367 CYP26A1 C1orf21 RBM7 PLD1 PLPPR3 ADORA1 CENPA LARS2 RPS6KA6
PRRT2 MAPK8IP2 CFAP47 DDX59 TM9SF4 FOSL2 PIK3C2G SYNPO2L SPINK8 ECPAS MAP2K4 ZFP28 ABI3BP IRX3 CA1 ZNF491 SLC25A44 RNF141 SOX4 ADM5 CRYBB1 TIMM29 CAVIN3 HADH LANCL1
CLTCL1 SLC25A17 FNDC10 ADAT2 FER1L5 RING1 SMIM10L2A ADGRB2 KLF12 CHRNA3 ATF6B TIMM8B HMGN2 ANKRD13B IFT70A TBC1D15 GPM6A MCUR1 BCDIN3D PTPN6 RAB17
